Cell-essential genes in PaTu 8988s
Homo sapiens, BioGRID ORCS

Genes with a Bayes Factor (BF) above the threshold of 1.43 at an FDR of 5% (FDR < 0.05) were identified as fitness genes (hits) for this cell line in this CRISPR screen.

Cells: PaTu 8988s (Pancreatic Adenocarcinoma Cell Line)
Setup: Timecourse, 20 Doublings
Phenotype: cell proliferation
Library: TKO (Toronto Knockout) v1 (CRISPRn, knockout, Cas9)
Format: Pool, negative selection
Genes scored: 17226
Analysis: BAGEL
Hit criterion: Score.1 (Bayes Factor) > 1.43
Study: Steinhart Z (2017), PMID 27869803

Hits (2071):
CIAO2B, RCC1, CLTC, NOP56, EIF3G, INTS9, VARS1, PFAS, YARS1, XPO1, POLR3A, ELP6, EFTUD2, WNT3, XRN2, FZD5, CENPA, CCT7, AFG2A, FARSB, KPNB1, CSTF1, COPA, SNRNP70, KIF11,
KIF18A, VCP, CCNA2, EIF4A3, AIRIM, DDX41, TXNL4A, ELP5, THOC2, ATP5F1B, HUWE1, CHAF1A, DDX21, NXF1, COA7, UTP25, RPA1, DONSON, MYC, YARS2, SSU72, FASN, ACO2, RRM1, HDAC3,
IMP4, SARS1, PDCD11, POLR1A, HAUS5, NAA25, PSMA5, OSGEP, POP5, GRK2, DTYMK, TIMM44, LAS1L, DHX37, AKT1, POLR2A, CCT4, SACM1L, NUCLEOLIN, NAT10, THOC5, DCLRE1B, AURKB, NMT1, HTATSF1,
LSM7, UMPS, GSPT1, MBTPS2, DCAF1, PRPF19, SARS2, DHPS, ATP1A1, NSMCE3, FARS2, IGF1R, WDR43, RUVBL1, COX10, VPS28, SLC7A6OS, GART, VRK1, CHD4, IMP3, EEF2, OGT, WLS, DHX15,
KLF5, CUL3, POLR2L, TELO2, IBA57, TUBGCP6, COPS3, TWNK, CPSF2, WDR83, ERCC2, ANAPC5, TBCD, CNOT3, TOP1, FTSJ3, RCL1, VHL, KIF23, TTC27, WDR73, PRPF6, ATP5F1D, MED12, ARIH1,
TRRAP, HJURP, ATP6V1A, ARCN1, DBR1, CENPM, DDX46, COPS4, SPC24, PCNA, DPH2, PSMA1, ALG1, INTS8, PLK1, CTDP1, GNL2, WDR7, SRSF1, IARS2, PHF12, CHMP2A, PSMD3, GET3, ISCU,
TAFAZZIN, COPB2, CSTF3, CIAO1, POLR1C, DPH1, POLR3C, MRPS24, PPP1R8, RPS5, IARS1, TMED2, COQ5, NAE1, PES1, DOLK, SAE1, RMP64, RAD51C, UTP4, HARS2, DDB1, POLG, SF3B1, MCM5,
PGD, SF3A2, SNAPC2, FH, SUPT6H, GUK1, UBTF, PSMB6, CCNK, PMPCA, WDR3, GTF2B, CTU2, DIMT1, TERF2, AQR, PTPA, NARS1, CDAN1, POLR2E, SNRPD3, SMC2, POLR1E, MRPS14, WDR74,
SF3B5, SMC5, RBBP8, ELAC2, UPF1, TICRR, DHODH, SCAP, GATA6, MRPL43, NOL9, UTP23, PWP2, QARS1, DPAGT1, MYH9, ATP2A2, SAMD4B, SFPQ, RABGGTB, EIF3B, RUVBL2, PSMB1, MCM7, TACC3,
EIF2B1, MRPL28, SNIP1, LUC7L3, RABIF, ELP1, CCT3, KBTBD2, METTL3, TBKBP1, MRPL38, GET1, NKAP, TBL3, PAXIP1, COQ2, CTPS1, ACLY, NPLOC4, RPL12, TKT, DIS3, UPF2, HGS, BIRC5,
AAMP, LRR1, MCM3, DDX55, EIF3A, ALG3, SUPT5H, SBNO1, ISG20L2, SDHB, ANAPC2, RRP1, NOP16, NHLRC2, TTI2, NUP88, POLE2, OIP5, PRPF8, METAP1, SKA3, TRIB1, DDX52, BUB1B, CENATAC,
EIF3D, PSMA7, NUP205, SNRNP200, UBA6, CSE1L, POLR1H, RPL18, TNPO3, NOL10, TONSL, ENO1, RPS19BP1, ATP6V0B, MTOR, CLP1, HSPA14, POLR2B, TRMT6, ALG2, STX4, DHX33, CTNNB1, PPAN, AHCY,
PSMB2, TOE1, TFRC, TUBGCP2, SMC3, FDFT1, POLR3H, PSMD11, MRPL13, CDC16, NRF1, NUP85, NVL, UBA2, MRPS15, HEATR1, SF1, AASDHPPT, THAP11, UBE2Z, ZZZ3, NCBP1, NLE1, GMPPB, GADD45GIP1,
CINP, RFT1, TEDC1, PELO, LTO1, NAPA, TTF1, VMA12, NOP2, DCAF7, FARSA, DDX20, ECD, GPS1, SLC35B1, FBL, AP2S1, TAF1B, SNRNP25, RTF1, PIPOX, RIF1, DNAAF10, PRPF38B, TSR1,
POLR2H, SLC25A26, MED26, EIF3I, TRMT61A, CEP85, UBA1, PORCN, MASTL, NUBP1, ARL2, NDOR1, ZNF407, CCT2, YRDC, CTC1, MLST8, CDK9, U2AF2, NGLY1, HSCB, TPX2, SCO2, KIF22, MCMBP,
BYSL, SDAD1, MED11, ACTR10, PRR12, RPN1, TANGO6, PPP1R15B, RNPC3, RANGAP1, IPO11, MESD, TRAPPC1, SRRM1, DDOST, ATP5F1A, INTS6, NR2C2AP, RPTOR, DDX39B, MIS18BP1, DDX47, MIPEP, RAD9A, CPSF1,
WARS2, PSMD14, WDR70, MTRR, SS18L2, NXT1, UTP14A, MRPL57, PRMT1, GATB, MCM3AP, MRPL37, TRIAP1, HNRNPU, NUP62, GFM1, CSDE1, VAC14, ROMO1, PPP4C, RICTOR, CDIN1, NSF, ELP4, PSMD8,
NUP98, PAXBP1, ATP6V0D1, NOL6, MYO9B, ATRIP, FIP1L1, SMG1, SRRT, KIF2C, USP39, GTF3C5, MPDU1, MRPL20, STT3A, PRPF3, WDR75, TUBD1, NFS1, UTP20, HAUS8, BRAP, SERPINB6, NELFA, AIFM1,
MRPL46, HSD17B10, POLR3K, WDR18, NUDT21, TAF1A, COPG1, LONP1, TUBG1, STK40, YJU2, HSPA13, PSMG1, BCS1L, PFDN2, PSMG3, CDC5L, KAT8, DARS2, DPH5, ANAPC4, CHMP6, POLRMT, KARS1, DDX23,
HINFP, KATNB1, AARS1, NSMCE4A, WRAP53, MEPCE, SRSF11, PMVK, PSMC2, DAD1, RTTN, SF3B3, IPO13, MBTPS1, RPP38, DDX17, CPSF3, SNW1, ZFPM1, MRPL54, DNM2, XRN1, TINF2, ARFRP1, LSM11,
USP27X, GARS1, PDHA1, TIMM50, TFB1M, RNF113A, WDR33, PSMA2, MTHFD1, RPAP2, MAK16, NOPCHAP1, SP2, BUD23, DTL, RBM25, DLST, PSMD1, MVK, HLCS, ATP6V1B2, COPB1, ZNRF3, SLC33A1, BAP1,
CENPI, MAT2A, SPDL1, UQCRC1, MRPL21, MED4, ALG13, CENPP, DCPS, GRWD1, BUB3, VMP1, PNKP, RAE1, GRPEL1, RFC5, FNTB, CDK6, SART3, YAP1, PCID2, MARS2, SNRPB, GFM2, ZBTB35,
POLG2, CKAP5, EIF4G1, UTP6, CMIP, NARS2, MRPL39, CDCA8, EIF2B3, TEFM, PKMYT1, NBAS, GET4, PRPF31, MRPS9, TUBGCP3, DET1, POLA1, LIAS, SKIC8, POLA2, RFC2, SMARCD1, MMS19, GTF2A1,
VPS25, SLU7, MMACHC, AFG2B, SRBD1, EMC6, POLR2I, OPA1, NPEPPS, TEN1, TBC1D10B, COX15, SYMPK, ZFC3H1, PPP2R1A, POLR2C, USPL1, PMM2, PAF1, INTS3, TUFM, PMPCB, CHERP, DHDDS, ELP3,
CDC6, AARS2, SEC16A, PRPF4, PPARG, GOLGA7, NPC1, COPS6, USP9X, ORC5, PDE4DIP, CDC123, NCSTN, EXOSC7, EXOSC4, PHB2, RARS2, MAU2, HECTD1, NCAPH2, STAG2, EIF2B5, INO80, PRC1, RARS1,
E4F1, HNF4A, USO1, HCFC1, TIPRL, RPUSD4, ACTL6A, DNAJC21, GTF3C2, LAMA3, MED18, MRPS23, MRPL4, PGS1, TLCD1, NELFB, ELP2, PTCD1, TBX21, GNB1L, GINS3, SAMM50, MARK2, CCND1, TRUB2,
NPAT, DNAJA3, HAUS7, GBF1, CFAP410, NSL1, GFER, TUT1, DDI2, ERCC3, KDM8, PSMD6, SLC25A1, GTPBP4, IRS2, TBCC, ATP6V0A1, ITGB3, HYOU1, EIF6, MRPS11, LARS1, MFAP1, PSMB4, NOP9,
KTI12, KDSR, BUD31, PRMT5, SCFD1, DHX36, PCYT1A, EMC4, DDX1, MRPL53, WDR77, GTF3C4, DKC1, TARS2, AHR, PARS2, MPI, EPRS1, PDCD7, NAA10, CDK2, PABPN1, PI4KB, GNL3L, RNGTT,
RBBP6, LRP6, MRPS34, INCENP, ZPR1, RACGAP1, MTPAP, TRAPPC5, DDX56, PNPO, GLRX3, UBA3, INTS7, WDR5, CFAP298, AP2M1, RMP24, SRSF2, PHAX, TOP2A, AFG3L2, MRPS35, PPIL4, TERF2IP, RRS1,
ATP5PB, LSM4, MVD, SEL1L, RACK1, DNLZ, TIMM22, NUP155, HAUS3, SMC4, ACACA, UTP3, PLRG1, CIAO3, RPIA, RANBP2, DOLPP1, FURIN, WARS1, MFN2, MMS22L, INTS2, MTR, SGF29, LARS2,
UXT, PIAS1, HARS1, ECT2, TCF7L2, TIMM10, EXOSC3, DOHH, MRTO4, INTS4, GEMIN5, EXOSC8, SNRNP35, DYNC1H1, ATP6AP1, PTAR1, MRPL15, NUDC, PSMB3, SF3A1, YJU2B, FDX2, PPP1R10, SNUPN, PSMB7,
RPS2, GINS2, DCTN2, COPS5, BLTP2, SOD1, PIK3CA, GNL3, KAT5, DYRK1A, BLM, TIMM13, PREB, GPN2, RIOK2, CDT1, MRPL18, MTFMT, HSPA9, MPHOSPH10, YY1, CNOT2, TP53RK, CENPE, VPS4B,
AGR2, POLR1G, EXOSC9, DDX49, SMC1A, EIF4A1, CSNK1A1, CDX2, ZNF395, ATP6AP2, TAF1C, RPP25, MRPS2, YEATS4, TCP1, HMGCS1, EXOSC6, CYC1, MCM6, NIP7, RPAP1, CWC22, STAG1, EXOC7, GLE1,
FSAF1, IQGAP3, SOD2, PAK1IP1, MRPL44, ABCB7, MALSU1, INTS10, LRPPRC, NUDCD3, DDX5, NCAPH, DDX59, ZMAT5, BRIX1, BRF1, TEX10, GAR1, EIF2B4, GPX4, ALG14, CDC37, ODR4, GTF2F1, MRPL27,
FGFRL1, GPKOW, ESPL1, BRD4, KATNA1, BCL9L, TRIM37, VPS13D, NUP214, CDC20, SPTLC2, SF3A3, HTRA2, USP5, CHD8, GTF2E1, EARS2, WEE1, RPL31, SLC2A1, POP1, MED17, ATP6V1D, FEN1, TSR2,
MED6, DMAP1, MIOS, ATP2B1, LIN52, UTP11, SPINT2, PSMB5, NCAPG2, ILK, VMA22, MED25, NAA20, PDSS2, DNAJB11, PTCD3, MRPS12, LSS, INTS15, MMP28, ZNF524, NOC4L, OXA1L, DHX8, EXOSC5,
GPN3, PNPT1, YTHDC1, ZBTB17, SURF1, MMGT1, ORC6, FLII, RPL13, TRMT5, MOGS, TSFM, WNK1, SKA1, KNL1, DNM1L, COQ4, ANKLE2, WDR4, NKAPD1, ING3, POLR1B, INPP5A, CPSF6, STK11,
GTF2H4, EXOSC2, TMEM41B, CTNNBL1, DGCR8, RBBP4, ZNHIT6, IDH3A, DDX51, INTS11, EMSY, DDX28, DDX27, ATP6V0C, MYBBP1A, SNRNP48, RRP12, PSMC5, PKM, ZBTB11, HSD17B12, PAX7, HUS1, BCL2L1, CCNB1,
ADSL, SMG7, LIG3, SCO1, MTIF2, RBBP7, NOP53, FLAD1, FSCN3, LSG1, USP36, IGBP1, PAFAH1B1, MDH2, ALG12, KIF18B, NDUFB7, VARS2, DPM3, GOSR2, ADAT3, RRP9, NOC3L, MED14, CENPK,
NSMCE2, ZNF160, SMG5, RBM15, SURF6, PDLIM7, HNRNPM, SYS1, EBNA1BP2, ZNF830, TOP3A, DRAP1, DAZAP1, CEP192, PTBP1, PDPR, EIF2S1, TTI1, IPO7, PDPK1, SPOUT1, TFIP11, RFC3, SEC13, PPP6R3,
DPF2, PRORP, INTS14, RIOK3, BCAS2, MRPL45, HNRNPH1, TAF6L, NOL8, FAM50A, TSEN2, RNASEH2A, PPP1R12A, PPCS, NOP58, ELL, MECOM, XAB2, MRPS27, COG2, TOMM70, RNF20, GINS4, SDF2, NDC80,
HOXA13, COX4I1, FKBPL, UQCRFS1, TMED10, MRPL12, RPA2, MARS1, HAUS4, SART1, GMPS, STN1, CCT6A, NOP14, DNAJC11, CYB5R4, NSDHL, KISS1R, CERS6, TAF5, KHSRP, COX19, POLR2D, NAA15, HAPSTR1,
SCRN2, CARM1, PGM3, PSMD13, FXN, CARS2, SLC25A28, PLVAP, ANAPC11, ATP5ME, VIRMA, SEPHS1, TYMS, GTPBP8, DNMT1, MOCS3, NAF1, NGDN, EIF5, DNA2, PIGS, SRFBP1, SFSWAP, DDX42, ATP6V1H,
PCNT, UBE2I, ZC3H8, EXOSC10, COASY, UCHL5, UTP18, EMC3, CFAP20, URB1, TXN2, METAP2, EFL1, BTAF1, TRIP13, CACTIN, SEC61A1, NUP160, CDC45, NCBP2, IREB2, MRPL11, TIMM23, DNAJC2, DNAJC9,
USP8, MRPL40, ZBTB7A, CPSF4, CDIPT, TAF12, RPP40, NUP93, STIL, GTF3C1, FPGS, SNAPC3, MED16, AURKAIP1, TFAP4, RBM10, CENPW, CPAP, ATL2, USP37, FBXW7, TAF1, TRAPPC3, DENND4C, SNRPA,
EIF3M, ALG5, ACTR8, TSG101, FCHO2, CCDC134, ZNHIT2, NDUFB8, MIDEAS, SETD1A, WDR1, GFPT1, ALDOA, RPS9, PPME1, RCC1L, COPE, CENPN, TBP, NAA30, CDK12, PET117, SMARCA5, TIMM29, SPACA4,
KRI1, SEZ6, CDK7, CCDC137, IFNL1, SPC25, KANSL3, DPM2, TRMT112, MRPL47, CABLES1, TOMM40, METTL16, BRD8, HEMK2, GPN1, RPS21, ATR, TOPBP1, ATP6V1C1, LENG8, SACK1D, EWSR1, CCL5, WDR25,
MRPS5, LIN54, DNAJC17, CABIN1, ADRA2C, CS, DAP3, RPL8, UBA5, U2AF1, ZC3H3, OSBP, DDX24, ZNF143, PTPMT1, PELP1, COMMD2, NDUFS7, FLOT2, VPS45, CEBPZ, THG1L, BNIP1, ABCF1, SEPTIN7,
MCM4, ZFR, GLRX5, ALYREF, ATIC, CNOT9, LAGE3, CUL5, RBFA, POP4, SREK1, MTERF3, EIF1, SHMT1, KRT24, LTV1, LIPT1, TBCB, ALG11, TMEM70, POLR3F, CABYR, INO80B, POLD2, TAF6,
BIRC6, TBCE, MED8, COA3, HNF1B, BRCA1, NOL12, PSMC3, RTF2, OSBPL7, MRPS28, SCAF1, PSPC1, COQ6, RAD51D, PARN, TUBE1, RPP30, RAB11FIP4, ARMC7, RAF1, LIX1L, TUBGCP4, PNISR, NELFCD,
NCAPG, PFN1, CCT5, TARS1, MED29, TRMT10C, TXNL4B, SUPV3L1, PAGR1, EMC1, TRPM4, CSNK2B, HPS1, RNF41, MRPS18C, MED30, LENG1, NDE1, CUL1, KNTC1, CAMLG, SPCS3, UTP15, MYBL2, RFC4,
ORC3, PSMD7, DDX6, ARIH2, MED9, AKNA, NEDD1, CAP1, ATXN2L, ESS2, RBM42, DMAC2, TTC19, CHAF1B, MRPL41, MRPL51, METTL14, EIF2S3, ACTB, WDR82, RPS11, RPL38, NSA2, NHP2, UBL5,
TBCA, SUDS3, SNRPF, RPS6, RPS4X, RPS18, RPS13, RPL19, RBM17, RAN, PSMA4, PHB1, PGK1, SNU13, MRPS6, MED27, HNRNPK, ETF1, ASNS, THOC7, SNRPD2, SCD, RPLP0, RPL9, RBMX,
MAGOH, HSPA8, ATP6V1E1, RPL11, RPF2, SEC61B, MRPL24, EGFR, RSL1D1, MRPL14, ATP5F1C, POLD1, ERAL1, COPZ1, SLC39A4, COX6B1, RAD1, DUSP4, RPS29, ISCA2, RINT1, EEF1AKMT1, DCTN5, LRSAM1, NRBP1,
TIMELESS, SPAG5, AKIRIN2, HBM, DHX29, DYNLRB1, POLR2G, NEMF, DHFR, UGP2, RFFL, NUP133, BOD1L1, PSMD4, SQLE, RPL36A, COPS2, STXBP3, TFPT, MTREX, SNRNP40, CHST5, EIF4E, RMC1, TENT4B,
MEIS3, SCAPER, GTF2A2, UXS1, ALDH18A1, CSTB, COX5B, PQBP1, PCF11, MRPL9, ANKRD29, RNF168, CCS, MYO18A, MRPL34, CHEK1, OR7G3, TTC1, POLR2F, GEMIN4, DPM1, ASCC3, BICDL2, UFC1, CDC42SE2,
NT5M, RNASEK, LIN37, DHX9, COA5, ZNF416, TUBGCP5, OR56B4, NFKBIB, BRD9, WDR46, WDR48, POLR3B, NOB1, GARIN5B, PPIL2, XRCC3, SF3B4, KCMF1, PPOX, RPLP2, PLIN2, PI4KA, RXRA, PROCA1,
SYVN1, SLIRP-OT1, PSMC6, PDRG1, MTG1, MDN1, UQCRQ, PPCDC, ILF2, POLE3, MPV17L, ARPC1B, SRSF7, SP6, RNF40, NUP107, SLC13A2, NOM1, SPINT1, GPATCH1, PRKRIP1, PRELID3B, DCTN1, PIDD1, ATP6V1G1,
ZNF580, ZNF217, SMC6, EXOC3, ARMCX1, SKP2, TAF13, MCPH1, LY6D, KRR1, MRPL10, TRAIP, BORA, ATAD5, RPLP1, ALDOC, RTEL1, UNC45A, LRRC24, GP6, EIF2B2, TFAM, PRMT2IP, PGBD2, DLD,
PTDSS1, REEP4, CYFIP1, SRP72, NSMF, TRIT1, SPEN, NOP10, DSN1, CCNH, HMGCR, STARD7, PSMG4, BMS1, CIP2A, TTC7A, RBM33, UFSP2, ZMAT2, TFB2M, METTL17, GGPS1, GRB2, ZCCHC9, SEH1L,
KRT25, RPL7, MRPL22, HSP90B1, RPN2, NDUFAB1, GAS2L2, TLK1, SMNDC1, EAPP, DHX38, ALDH16A1, HIRA, RNASEH1, BRAT1, TSEN54, PRPF18, RPL10, GTF3C3, TTF2, PSMD10, KLHL7, CEP97, BRICD5, SUPT4H1,
NCKAP1, ORC4, CNTROB, MAPKAP1, LSM10, BHLHA15, SFN, NR2F6, YKT6, AEN, PEX3, DNAJC8, EXOSC1, RBBP5, PFDN1, GTF2E2, GSTZ1, RPL27A, MED20, ILF3, URB2, GRK6, VPS72, MRPS18B, DHRS13,
PSMD12, HNF1A, PPP1R35, LARGE2, SDC1, NSMCE1, LINC03042, MRPL17, POLD3, KRT222, NOLC1, RBM22, MCM10, PDHB, MED7, ICE1, WRN, GRIN2D, INO80D, CACFD1, TMEM218, MRPL16, TADA2B, RAB10, LSM12,
ZMIZ1, RPP21, RSAD1, KIF20A, CCDC86, POLR3D, NLRP11, DDRGK1, XPO6, SF3B2, RAB2A, DDX18, UFL1, THEMIS2, LRRC46, H4C1, TRPM7, ANKRD49, SRSF9, RPL10A, NUF2, PRCC, CDC23, ZNF213, SRPK2,
PMP22, PGLS, MRE11, BRI3BP, RABGGTA, NAA35, YWHAB, PLPBP, EBAG9, PPM1G, MIEN1, DIDO1, ABHD15, ZFP36, GATA4, CCL18, CCL14, YBEY, PTPN23, MIS18A, KIF15, PDSS1, FAAP24, BRF2, NUFIP2,
EIF1AD, SNAPC4, DCTN6, PRR23E, UNC119, PDCD5, ERP44, NSRP1, PUF60, HHIPL1, PPRC1, ESRP1, COQ3, HIGD2B, SPTSSA, CCRL2, UQCRC2, RPP14, HCCS, RBM14, PARP10, FTO, TNFSF13B, PTCH2, ARHGAP5,
ZBTB46, HEMGN, CAD, RAC1, SGO1, RHOT2, CPD, CIRBP, UBQLN1, ZNF784, EXOC4, MED10, MBD3, CORO6, SRF, SHQ1, ERGIC3, CCDC93, ZNF574, RASD1, H3-3B, TNK1, CLSPN, PRKDC, WAPL,
EXOC8, ST3GAL3, CD44, NCOA6, TTK, UBAP1, PPP6R1, ORAI1, MRPL23, LNX2, RPAP3, CHST14, WDR55, FNTA, CNPY2, ARMH3, CTDSP2, SREBF2, CCDC24, C8orf33, NLRP12, ARHGAP39, TRAF4, SKA2, RANBP3,
IFT20, ZNF550, CAPRIN2, ZNF154, CYRIB, NEK2, ZNF468, TRMT1, PSMA3, CEND1, VXN, UFM1, GSC2, ZMAT4, DCTN4, COQ10B, ALKBH8, CRNKL1, CDC42BPB, ALKBH2, ADAP2, ST6GAL1, NRDE2, ANAPC13, ACP1,
XPA, TEX19, RGS11, NFE2L1, RAD51, LENG9, PARP16, MIS12, TAF11, UBAP2L, KRT27, GDPGP1, OSBPL3, QRSL1, COIL, SLC35E2B, EMC2, C12orf56, IL17C, ORC2, CENPO, C2orf66, PRDX5, NOC2L, NDUFS2,
THAP4, THAP12, RPL4, EPCAM, SPMIP3, NDUFB6, CCDC32, MCM2, PRIM1, PPP5D1P, KMT5C, U2SURP, AQP7, PLK4, SRSF3, SON, RBM19, HYPK, VMA21, SGK3, MED28, DNAAF2, PNN, PSMC1, FABP12,
RBM28, C10orf95, MRPS18A, HOXC13, ZFP14, INSYN1, ZNF473, EFCAB13, ARHGAP35, RAB1B, UBFD1, WASHC5, SRSF5, DCTN3, SPANXN4, AARD, EIF3J, CLPP, PFDN5, PAPOLA, ATMIN, ASPM, PPP2R2B, CORT, MAF1,
RAB34, C1QBP, UTF1, SCYL1, KRT40, HAUS1, PSMD2, FOXJ2, RCC2, NAA38, KRT7, GPRIN2, BTF3, CMSS1, OGDH, MTRF1L, COG1, PPM1A, SLC25A10, KCNQ2, TC2N, OR13G1, DUS4L, CTHRC1, CCR7,
ATP7A, PYDC2, MYADM, CEP135, CAB39, USP34, SPTLC1, PRSS33, NSUN4, DBNDD1, INTS5, OR4K1, TMEM54, POP7, SLC38A6, ICE2, SNF8, OGFR, MRGBP, DROSHA, USP18, PCM1, RPS15A, FBXO5, DDX54,
ISY1, SNRPE, GATAD2B, CTCF, HASPIN, LYRM4, MYO19, TRAPPC11, SRRM2, KLK12, ARPC4, MNAT1, LGALS4, CTU1, BNIP2, ZWILCH, EIF3L, GPR143, LKAAEAR1, ANAPC10, RRP36, CIT, TTC39C, SMG6, KAT2A,
RNF11, PPP1R15A, MEDAG, VWA8, VPS51, CNMD, DGKD, CARS1, NUFIP1, MAN2B1, DDX3X, MTX2, BKGD, ATF7, S100A7P3, ATPAF2, ADM5, APH1A, GPR183, CT62, ZFP64, GPR22, WFDC10B, COQ7, QPRT,
LCE3A, HEATR4, BTRC, OR8D4, ATP5MJ, CALCB, IL37, TUFT1, RARA, POLR1F, PSENEN, XRCC2, NANOS3, FBXL6, CYP2C8, TENM3, COP1, GOSR1, CENPC, MIGA2, KANSL2, HERC2, SLC34A1, DVL3, C2orf81,
AURKA, ZNF875, DNTTIP1, ZNF251, ROM1, ADPRH, CPT1C, BUB1, SUCLA2, SLC27A1, MRPS30, GUCA2A, COPZ2, YWHAZ, SDHD, PPA1, CREBBP, NDUFA8, AP1S2, TTC4, NONO, RIOK1, NCAPD2, GINS1, PTK2,
MAGEB6, GTF2F2, CAMK2A, ODAD1, VCPIP1, SNX22, PPWD1, SND1, NUCB1, MED22, CST1, PRRC2B, NASP, KIF4A, IGIP, JPT2, NDUFA2, LNP1, XRCC5, RASL10B, RPL3L, MGAT5B, KHDRBS1, CRLS1, ASXL2,
ZNF622, GIT1, ANXA13, SUGT1, ARHGAP36, KIF2A, ZNF582, STX18, PLAT, NPL, LLGL2, CHAC2, ZSCAN5A, ZNF267, ZMYND19, RPE, COMMD10, RSPO1, GID8, PIK3R4, CRCP, ARSL, SLFN12, GMEB2, SLC25A39,
PPP6C, LSM5, ERBB3, SLC2A6, GZMK, HSF5, SMARCA4, UROD, KDM4C, PRRC2C, PICALM, OR5AR1, MAGEB5, WASHC4, VPS29, COMMD3, CCDC106, MYO1D, CEBPE, BMP8A, SUGP1, GLMP, GID4, ADAT2, MRPS22,
URI1, PEMT, CCDC82, GNG3, COQ9, TMEM185B, GKN2, TMEM190, SMARCE1, ZNF112, UAP1, PLEKHA4, NOTCH2, RPRD2, FXYD5, DOK5, IDH3B, HDAC8, MICOS13, ZNF324B, CMTR1, ZNF207, USP1, ACTA1, SEM1,
ANKRD13B, SUB1, CYP11A1, NDUFA1, C16orf95, NDUFAF1, GGH, EIF5B, COMMD4, ABCA7, TP53I13, NDUFB5, MED13L, SMR3B, SAA4, RELA, PRPSAP2, CMTR2, CRYGB, C1orf56, BANF2
